# CPC014 HT29 6H-ei-195-10.0

Organism: Homo sapiens
Source: Enrichr library LINCS L1000 Chem Pert
Set type: genes differentially expressed after treatment with a drug or compound
Resource: https://clue.io/

Up-regulated or higher (37):
ACAN, ACTL7B, ALOX5AP, AP2S1, APBB2, APOO, ARHGAP25, ATF4, ATP2B1, AVL9, BLK, BMP8A, C1QA, C1QB, CDH15, CEP70, CHM, DOK4, DRAM1, DYNC1LI2, ENSA, EPB41L2, EPS8L1, FN1, GNA11,
GTF2IRD1, GTSE1, HAGH, IDH3B, IKBKE, KLK3, NALF2, OR3A3, RACGAP1, STUM, TAF4, TAF4B

Down-regulated or lower (50):
- RPS5 (ribosomal protein S5)
- CDC6 (cell division cycle 6)
- DHRS9 (dehydrogenase/reductase 9)
- HPN (hepsin)
- IL1B (interleukin 1 beta)
- TDRD3 (tudor domain containing 3)
- PPP1R17 (protein phosphatase 1 regulatory subunit 17)
- HERC5 (HECT and RLD domain containing E3 ubiquitin protein ligase 5)
- AP1M2 (adaptor related protein complex 1 subunit mu 2)
- CDC45 (cell division cycle 45)
- ITFG1 (integrin alpha FG-GAP repeat containing 1)
- APRT (adenine phosphoribosyltransferase)
- ITFG2 (integrin alpha FG-GAP repeat containing 2)
- EHD1 (EH domain containing 1)
- SCP2 (sterol carrier protein 2)
- SHB (SH2 domain containing adaptor protein B)
- LINC03124 (long independently transcribed non-coding RNA 3124)
- HTR2C (5-hydroxytryptamine receptor 2C)
- ZNF783 (zinc finger protein 783)
- CEP57 (centrosomal protein 57)
- ICAM3 (intercellular adhesion molecule 3)
- COG7 (component of oligomeric golgi complex 7)
- ERG (ETS transcription factor ERG)
- GRM4 (glutamate metabotropic receptor 4)
- KCNF1 (potassium voltage-gated channel modifier subfamily F member 1)
- DLG5 (discs large MAGUK scaffold protein 5)
- TRIB1 (tribbles pseudokinase 1)
- RHOV (ras homolog family member V)
- GUF1 (GTP binding elongation factor GUF1)
- EHD3 (EH domain containing 3)
- GART (phosphoribosylglycinamide formyltransferase, phosphoribosylglycinamide synthetase, phosphoribosylaminoimidazole synthetase)
- HPRT1 (hypoxanthine phosphoribosyltransferase 1)
- AKR1C1 (aldo-keto reductase family 1 member C1)
- NRG1 (neuregulin 1)
- TRIB3 (tribbles pseudokinase 3)
- PLEKHH3 (pleckstrin homology, MyTH4 and FERM domain containing H3)
- GFI1 (growth factor independent 1 transcriptional repressor)
- CEBPD (CCAAT enhancer binding protein delta)
- NRAS (NRAS proto-oncogene, GTPase)
- DOCK6 (dedicator of cytokinesis 6)
- RRN3 (RNA polymerase I transcription factor RRN3)
- ATRX (ATRX chromatin remodeler)
- CAV2 (caveolin 2)
- FER (FER tyrosine kinase)
- RPS6KA1 (ribosomal protein S6 kinase A1)
- NR4A3 (nuclear receptor subfamily 4 group A member 3)
- DR1 (down-regulator of transcription 1)
- GDI2 (GDP dissociation inhibitor 2)
- CYP51A1 (cytochrome P450 family 51 subfamily A member 1)
- DAB2 (DAB adaptor protein 2)
